Set: GSE200099_2_v_0_honokiol_human
Species: Homo sapiens
Database: Harmonizome dataset RummaGEO Drug Perturbation Signatures
Description: thp1 dmso 1 [tc cell line thp acute myeloid leukemia complex karyotype vs u937 honokiol [uh cell line u 937 acute myeloid leukemia complex karyotype (RummaGEO, )
Study: GSE200099
Link: https://rummageo.com/term-search?q=GSE200099
Set type: drug perturbation
Association: gene-drug perturbation associations by differential expression of gene following drug perturbation
Measurement: gene expression by RNA-seq

Increased expression (118):
- ZNF664 (zinc finger protein 664)
- AQP8 (aquaporin 8)
- RPL9 (ribosomal protein L9)
- ZSCAN10 (zinc finger and SCAN domain containing 10)
- TRAPPC9 (trafficking protein particle complex subunit 9)
- GMNN (geminin DNA replication inhibitor)
- NR2C2AP (nuclear receptor 2C2 associated protein)
- FTSJ1 (FtsJ RNA 2'-O-methyltransferase 1)
- ANKH (ANKH inorganic pyrophosphate transport regulator)
- GML (glycosylphosphatidylinositol anchored molecule like)
- CYP2R1 (cytochrome P450 family 2 subfamily R member 1)
- GRK5 (G protein-coupled receptor kinase 5)
- VWC2 (von Willebrand factor C domain containing 2)
- C9orf72 (C9orf72-SMCR8 complex subunit)
- RORB (RAR related orphan receptor B)
- PMAIP1 (phorbol-12-myristate-13-acetate-induced protein 1)
- KRT2 (keratin 2)
- RAB11FIP3 (RAB11 family interacting protein 3)
- PROK2 (prokineticin 2)
- TTC27 (tetratricopeptide repeat domain 27)
- MED25 (mediator complex subunit 25)
- RETREG1 (reticulophagy regulator 1)
- DLX1 (distal-less homeobox 1)
- SLC1A4 (solute carrier family 1 member 4)
- TMEM132B (transmembrane protein 132B)
- LPGAT1 (lysophosphatidylglycerol acyltransferase 1)
- ADARB1 (adenosine deaminase RNA specific B1)
- SPG21 (SPG21 abhydrolase domain containing, maspardin)
- RCAN1 (regulator of calcineurin 1)
- MUC17 (mucin 17, cell surface associated)
- IL2RG (interleukin 2 receptor subunit gamma)
- MID1IP1 (MID1 interacting protein 1)
- EPB41 (erythrocyte membrane protein band 4.1)
- RSPO3 (R-spondin 3)
- FAH (fumarylacetoacetate hydrolase)
- CA5B (carbonic anhydrase 5B)
- AP1G2 (adaptor related protein complex 1 subunit gamma 2)
- MSH2 (mutS homolog 2)
- PEAK1 (pseudopodium enriched atypical kinase 1)
- BAIAP2L1 (BAR/IMD domain containing adaptor protein 2 like 1)
- NEIL2 (nei like DNA glycosylase 2)
- CALHM2 (calcium homeostasis modulator family member 2)
- KIF21B (kinesin family member 21B)
- CARS1 (cysteinyl-tRNA synthetase 1)
- MRAP (melanocortin 2 receptor accessory protein)
- TSLIG3A (tRNA splicing ligase complex subunit 3A)
- CRACDL (CRACD like)
- PRDM13 (PR/SET domain 13)
- SUV39H1 (SUV39H1 histone lysine methyltransferase)
- FUNDC1 (FUN14 domain containing 1)
- PDIK1L (PDLIM1 interacting kinase 1 like)
- BATF (basic leucine zipper ATF-like transcription factor)
- ABCA3 (ATP binding cassette subfamily A member 3)
- NAV2 (neuron navigator 2)
- PITPNM2 (phosphatidylinositol transfer protein membrane associated 2)
- GRIK3 (glutamate ionotropic receptor kainate type subunit 3)
- PRKCE (protein kinase C epsilon)
- LMBR1 (limb development membrane protein 1)
- IL22RA2 (interleukin 22 receptor subunit alpha 2)
- NBPF10 (NBPF member 10)
- IL17D (interleukin 17D)
- EIF4E3 (eukaryotic translation initiation factor 4E family member 3)
- ERCC6L (ERCC excision repair 6 like DNA helicase)
- ATL2 (atlastin GTPase 2)
- TOR3A (torsin family 3 member A)
- SLC16A10 (solute carrier family 16 member 10)
- HGH1 (HGH1 cochaperone)
- GNG2 (G protein subunit gamma 2)
- KCNH8 (potassium voltage-gated channel subfamily H member 8)
- ACOT9 (acyl-CoA thioesterase 9)
- GPALPP1 (GPALPP motifs containing 1)
- GFOD1 (Gfo/Idh/MocA-like oxidoreductase domain containing 1)
- KEL (Kell metallo-endopeptidase (Kell blood group))
- CD93 (CD93 molecule)
- GLRX2 (glutaredoxin 2)
- HKDC1 (hexokinase domain containing 1)
- FBXO21 (F-box protein 21)
- PGRMC1 (progesterone receptor membrane component 1)
- PARP6 (poly(ADP-ribose) polymerase family member 6)
- DAAM2 (dishevelled associated activator of morphogenesis 2)
- RABIF (RAB interacting factor)
- TRAF5 (TNF receptor associated factor 5)
- ARHGAP5 (Rho GTPase activating protein 5)
- ARFGEF3 (ARFGEF family member 3)
- HS1BP3 (HCLS1 binding protein 3)
- CDK16 (cyclin dependent kinase 16)
- ITGA6 (integrin subunit alpha 6)
- TNFRSF10B (TNF receptor superfamily member 10b)
- KLKB1 (kallikrein B1)
- GUCY2F (guanylate cyclase 2F, retinal)
- UBA1 (ubiquitin like modifier activating enzyme 1)
- ACOT7 (acyl-CoA thioesterase 7)
- LAS1L (LAS1 like ribosome biogenesis factor)
- B4GALNT3 (beta-1,4-N-acetyl-galactosaminyltransferase 3)
- POLA1 (DNA polymerase alpha 1, catalytic subunit)
- SH3RF3 (SH3 domain containing ring finger 3)
- WWC3 (WWC family member 3)
- FHIP2A (FHF complex subunit HOOK interacting protein 2A)
- RAI1 (retinoic acid induced 1)
- FANCB (FA complementation group B)
- EFNB1 (ephrin B1)
- COX8C (cytochrome c oxidase subunit 8C)
- ADAM22 (ADAM metallopeptidase domain 22)
- SIGLEC7 (sialic acid binding Ig like lectin 7)
- PQBP1 (polyglutamine binding protein 1)
- U2AF1 (U2 small nuclear RNA auxiliary factor 1)
- WDR45 (WD repeat domain 45)
- HDGFL3 (HDGF like 3)
- ZFP92 (ZFP92 zinc finger protein)
- RPP21 (ribonuclease P subunit p21)
- ZNF185 (zinc finger protein 185 with LIM domain)
- PER3 (period circadian regulator 3)
- TAF1A (TATA-box binding protein associated factor, RNA polymerase I subunit A)
- STARD8 (StAR related lipid transfer domain containing 8)
- JADE3 (jade family PHD finger 3)
- RETN (resistin)
- GRIPAP1 (GRIP1 associated protein 1)
- ZNF275 (zinc finger protein 275)

Decreased expression (206):
AARD, ABI2, ACAD9, ACE, ADAMDEC1, ADAMTS3, AEBP1, AKAP7, AKR1E2, ALDH3A2, ANGPTL2, ARRDC3, ATP5PD, BCAP29, BCL11B, BDKRB2, BHLHE22, BRD1, BRI3BP, BTG3, C5orf63, CA7, CACNB1, CAPN3, CARD11,
CD248, CDC42SE2, CDO1, CERS6, CHST4, CKB, CLDN23, CNTN1, CPE, CRISPLD1, CXCL12, DAPP1, DEPDC7, DKK2, DNAJA4, DNAJC18, DOCK8, DSC3, DSG2, EIF1AY, EIF4B, ELOVL2, EMC10, ENSA, EPHA7,
ERAP1, ERVMER34-1, ESYT1, EXO5, F8A2, F8A3, FAM163A, FAM169A, FAM53C, FAM90A24, FBF1, FLOT2, FYN, GAB2, GALNT11, GALNTL6, GDF11, GGACT, GIMAP6, GJD3, GPR161, GSTM3, GSTT2B, HDAC4, HEYL,
HFM1, HMGN3, HNMT, HNRNPLL, HOXB4, HOXB7, HS3ST3A1, HSD17B11, HSD17B7, HTR1B, HTR7, HYAL3, IFT172, IMPG1, INPP5J, INTU, IRAK3, ITGAV, KCND2, KCNJ2, KDM5D, KIRREL1, KLRC4, KLRG2, LGALS3BP,
LGR4, LINGO1, MBOAT2, MEST, MKRN3, MLH3, MLNR, MMP14, MNAT1, MRPS7, MSANTD3-TMEFF1, MTERF4, MTMR9, MYF6, MYH13, MYH6, MYL2, MYO6, NALF2, NECTIN2, NEURL1, NEUROG3, NEXMIF, NIPA1, NLRP11,
NRSN2, OVOL2, P3H1, PACS1, PCDHB6, PCDHGA2, PCSK6, PDGFD, PDZRN3, PNRC1, PPIE, PPT1, PRDM5, PRDM6, PRKD3, PTEN, PXDC1, RAB15, RBMS2, RET, RHEX, RLF, RTKN2, RUBCNL, RUFY4,
S100A9, SELENOP, SEPTIN2, SFTPD, SH2B2, SHOX2, SLC22A17, SLC25A37, SLC35D2, SNRPN, SNX3, SP9, SPATA31F3, SPINT1, ST14, STK25, STXBP6, SUSD3, SV2A, SYNPO2, TBX2, TCEAL1, TCEAL4, TDRD10, TENT5B,
TLX1, TMEM171, TMEM176B, TMSB15B, TOX2, TRPC5OS, TTC28, TUBB4A, TXN2, UNK, USP43, UTS2, WDR41, ZC4H2, ZDHHC1, ZFP2, ZNF141, ZNF239, ZNF256, ZNF292, ZNF304, ZNF454, ZNF488, ZNF525, ZNF600,
ZNF695, ZNF711, ZNF737, ZNF765, ZNF880, ZSCAN12
